Trametinib (DMSO_HEC-1-A
Homo sapiens, Harmonizome dataset Tahoe Therapeutics Tahoe 100M Perturbation Atlas

Trametinib (DMSO perturbation in HEC-1-A cell line (Tahoe Therapeutics)

Set type: drug perturbation
Association: gene-drug perturbation associations by differential expression of gene following drug perturbation
Measurement: gene expression by RNA-seq

Increased expression (100):
IGFBP3, RHEX, ZNF292, B2M, FTL, OXR1, GOLGA4, HSPA5, FTH1, PABPC1, ERO1A, KMT2E, ELF3, HSP90B1, KDM3A, ATP1B1, RNF145, MATR3, P4HA1, RPS6, HELZ, EEF1A1, HNRNPA1, UGCG, TBL1XR1,
EEF2, PCBP2, DDIT4, LRRFIP2, WAC, FXR1, TNFAIP2, YTHDC1, FHIP1A, YBX1, APP, TRA2A, RBM39, ENO1, APOL1, NAMPT, ANXA1, CSDE1, RPL12, SOD2, CCNL1, TRIM2, MIER1, CALR, PPP2R2A,
NCKAP1, RPS8, NPM1, RPS19, RAD23B, VAPA, GLIS3, DSG2, TFG, SET, USP3, ADAM9, AP2B1, RAB1A, CLINT1, MAP3K2, TSC22D2, DHX9, DNM2, TOP2B, TNIP1, TOP2A, RSRC2, NR1D2, RLF,
TMF1, FUBP1, WDFY3, ITM2B, FAM162A, KDM6A, PLCB4, SPOPL, USP9X, SQSTM1, VEGFA, KMT2C, PUM1, RPS27, PDIA3, FRK, RPS12, PTBP2, PDS5B, CDC73, PJA2, AFF4, RIOK3, RPL7, PDIA6

Decreased expression (100):
- DCBLD2 (discoidin, CUB and LCCL domain containing 2)
- ASPH (aspartate beta-hydroxylase)
- SIPA1L3 (signal induced proliferation associated 1 like 3)
- PSD3 (pleckstrin and Sec7 domain containing 3)
- HMGA2 (high mobility group AT-hook 2)
- CD44 (CD44 molecule (IN blood group))
- DLC1 (DLC1 Rho GTPase activating protein)
- ITGA3 (integrin subunit alpha 3)
- CCND1 (cyclin D1)
- RAD51B (RAD51 paralog B)
- LAMC2 (laminin subunit gamma 2)
- BICD1 (BICD cargo adaptor 1)
- SVIL (supervillin)
- AGAP1 (ArfGAP with GTPase domain, ankyrin repeat and PH domain 1)
- UBE2E2 (ubiquitin conjugating enzyme E2 E2)
- AHNAK (AHNAK nucleoprotein)
- PRELID2 (PRELI domain containing 2)
- BRIP1 (BRCA1 interacting DNA helicase 1)
- TMSB10 (thymosin beta 10)
- SMYD3 (SET and MYND domain containing 3)
- VCL (vinculin)
- EGFR (epidermal growth factor receptor)
- OSBPL10 (oxysterol binding protein like 10)
- FLNB (filamin B)
- DIAPH3 (diaphanous related formin 3)
- HSP90AA1 (heat shock protein 90 alpha family class A member 1)
- LIMCH1 (LIM and calponin homology domains 1)
- IMMP2L (inner mitochondrial membrane peptidase subunit 2)
- CREB5 (cAMP responsive element binding protein 5)
- ABCC3 (ATP binding cassette subfamily C member 3)
- ASAP2 (ArfGAP with SH3 domain, ankyrin repeat and PH domain 2)
- RFC3 (replication factor C subunit 3)
- NF1 (neurofibromin 1)
- LRRFIP1 (LRR binding FLII interacting protein 1)
- SMURF2 (SMAD specific E3 ubiquitin protein ligase 2)
- PATJ (PATJ crumbs cell polarity complex component)
- UBASH3B (ubiquitin associated and SH3 domain containing B)
- PMEPA1 (prostate transmembrane protein, androgen induced 1)
- GPR39 (G protein-coupled receptor 39)
- LAMB3 (laminin subunit beta 3)
- ITGA6 (integrin subunit alpha 6)
- FHIT (fragile histidine triad diadenosine triphosphatase)
- ATG7 (autophagy related 7)
- CAPN2 (calpain 2)
- PCED1B (PC-esterase domain containing 1B)
- ZSWIM6 (zinc finger SWIM-type containing 6)
- SMAD3 (SMAD family member 3)
- ASAP1 (ArfGAP with SH3 domain, ankyrin repeat and PH domain 1)
- INTS6 (integrator complex subunit 6)
- LAMA4 (laminin subunit alpha 4)
- GNB1 (G protein subunit beta 1)
- LPP (LIM domain containing preferred translocation partner in lipoma)
- MACROD2 (mono-ADP ribosylhydrolase 2)
- RUNX1 (RUNX family transcription factor 1)
- DOCK4 (dedicator of cytokinesis 4)
- DOCK1 (dedicator of cytokinesis 1)
- HERC4 (HECT and RLD domain containing E3 ubiquitin protein ligase 4)
- NSD2 (nuclear receptor binding SET domain protein 2)
- SHANK2 (SH3 and multiple ankyrin repeat domains 2)
- EHBP1 (EH domain binding protein 1)
- THSD4 (thrombospondin type 1 domain containing 4)
- NRIP1 (nuclear receptor interacting protein 1)
- EPB41L2 (erythrocyte membrane protein band 4.1 like 2)
- ACTG1 (actin gamma 1)
- SH3KBP1 (SH3 domain containing kinase binding protein 1)
- TEAD1 (TEA domain transcription factor 1)
- ATXN1 (ataxin 1)
- LRCH3 (leucine rich repeats and calponin homology domain containing 3)
- BCAR3 (BCAR3 adaptor protein, NSP family member)
- DENND1A (DENN domain containing 1A)
- LRBA (LPS responsive beige-like anchor protein)
- CDCP1 (CUB domain containing protein 1)
- BPTF (bromodomain PHD finger transcription factor)
- WWOX (WW domain containing oxidoreductase)
- SRGAP1 (SLIT-ROBO Rho GTPase activating protein 1)
- ECT2 (epithelial cell transforming 2)
- SNX14 (sorting nexin 14)
- CCDC138 (coiled-coil domain containing 138)
- TBC1D5 (TBC1 domain family member 5)
- MTAP (methylthioadenosine phosphorylase)
- SCLT1 (sodium channel and clathrin linker 1)
- ABR (ABR activator of RhoGEF and GTPase)
- WWTR1 (WW domain containing transcription regulator 1)
- EGR1 (early growth response 1)
- LAMC1 (laminin subunit gamma 1)
- AGO2 (argonaute RISC catalytic component 2)
- NT5E (5'-nucleotidase ecto)
- ALCAM (activated leukocyte cell adhesion molecule)
- ZRANB3 (zinc finger RANBP2-type containing 3)
- TGFA (transforming growth factor alpha)
- SEMA3C (semaphorin 3C)
- SPRED2 (sprouty related EVH1 domain containing 2)
- ANXA3 (annexin A3)
- RASA3 (RAS p21 protein activator 3)
- LINGO2 (leucine rich repeat and Ig domain containing 2)
- PARP4 (poly(ADP-ribose) polymerase family member 4)
- ATAD2 (ATPase family AAA domain containing 2)
- DOCK5 (dedicator of cytokinesis 5)
- AEBP2 (AE binding protein 2)
- NABP1 (nucleic acid binding protein 1)
